Organism: Homo sapiens
Source: Enrichr library LINCS L1000 Chem Pert
Set type: genes differentially expressed after treatment with a drug or compound
Resource: https://clue.io/

Up-regulated or higher (39):
ABHD6, ADH5, AHCYL2, APIP, ASRGL1, ATP6V0E1, BHLHE40, BTBD2, CCKBR, DDX31, DNAJB2, FDFT1, FUBP1, GSTZ1, HESX1, HK1, IQGAP1, KCNQ1, KNG1, KRTAP1-1, LRP5L, MYO1F, NPHP4, NUS1P3, OR10J1,
PRKCI, PROS1, RAC2, RECK, SMNDC1, SORBS3, TM4SF1, TNPO2, TP53BP1, TRIM13, USP14, WNT7A, WSB2, ZNF132

Down-regulated or lower (14):
ANO10, CASP10, TRAPPC6A, CD47, CLTB, NOSIP, GPR161, GOLGB1, PNKP, BCAT1, NRG1, ATP2A3, CD7, RETREG2

Gene set: CPC014 MCF7 6H-t3205-10.0
